Sodium Salicylate_NCI-H661
Homo sapiens, Harmonizome dataset Tahoe Therapeutics Tahoe 100M Perturbation Atlas

Sodium Salicylate perturbation in NCI-H661 cell line (Tahoe Therapeutics)

Set type: drug perturbation
Association: gene-drug perturbation associations by differential expression of gene following drug perturbation
Measurement: gene expression by RNA-seq

Increased expression (100):
TRIO, IMMP2L, ANKRD33B, RERE, KMT2C, ADGRL3, B4GALT5, UTRN, IGF1R, TRA2A, MAP4K4, MAML2, ARL6IP1, MKLN1, SRPK2, QKI, FTH1, MARCHF6, CDC73, BMPR2, SHROOM3, FBXO11, DIP2B, DST, PLEKHG1,
MED13L, SPTBN1, ECT2, PITPNC1, GOLGA4, TMEM64, OSBPL8, FNDC3B, ZNF217, ADNP, CDC14A, ASAP1, OSBPL10, LHFPL6, SMG7, FMNL2, TBL1XR1, G2E3, ZNF292, AKT3, CPA6, INTS6, ARHGEF10, SFTPA2, PDE4D,
HNRNPA2B1, HMGA2, SUPT3H, TCF7L2, SPAG9, KIAA1328, SPRED2, SOX5, FNBP1L, NCOR1, FAF1, USP14, PARD3, ZEB2, ZNF608, NUP98, ZNF385D, DLGAP5, RAB2A, PRKD1, FLNB, ITPR2, MYO9A, TMEM135, MSI2,
SMURF2, HIF1A, LRRN3, RREB1, SGMS1, UBAP2L, WWTR1, VCL, RLF, FYN, SYNE2, SERPINE1, CTNND1, MEMO1, CTNNBL1, ABL2, KDM6A, EVI5, AKAP12, JAZF1, TPD52, GCC2, FIP1L1, TENT2, PALM2AKAP2

Decreased expression (100):
VIM, COL11A1, TMSB10, PHIP, HSP90AB1, ITGAV, CDH10, GAPDH, CDH6, PGK1, POTEF, COL5A2, ACTG1, PCDH9, UACA, PTMA, UBC, GPC3, RPS16, NUCKS1, RPL5, ENO1, PCLO, CADM2, RPS27A,
CALR, RPL35A, RPS8, RPS6, CTNNA2, NPM1, PDIA3, RPL23, RALGAPA1, KCTD16, B2M, HSP90AA1, XPO1, UPP1, KPNB1, HDAC9, RBMS3, APOE, MARCKS, ZC3HAV1, GSE1, HNRNPA1, S100A10, HSP90B1, RBM25,
HSPA5, RPL11, SRRM2, NR2F1, COL1A2, ROBO1, HSPD1, RPS3, SAMD4B, RPLP1, CTNNA3, TXNRD1, RPS25, RPLP0, DMD, MRPS6, KHDRBS1, FOXP2, NAP1L1, USP9X, MEIS2, RPS21, SMG1, EIF1, GARRE1,
BAZ1A, RAI1, RPS12, RPL36, SIPA1L3, HSPB1, GARS1, PA2G4, CDH4, RPL18, PCBP2, PNRC1, USH2A, DDX46, PLS3, PFN1, IQGAP1, TUBA1B, SBF2, ATXN2, PDGFC, CBX3, DYNC2H1, SFPQ, WSB1
